A549 GIVINOSTAT 1ΜM 24H
Homo sapiens, Enrichr library Sciplex Drug Perturbation Signatures 2025

Set type: genes differentially expressed after treatment with a drug or compound
Resource: https://jaspar.elixir.no/

Up-regulated or higher (500):
AAK1, ABCA1, ABCA5, ABCC4, ABL2, ABLIM1, ACSL3, ACTG1, ACTN4, ADAM10, ADAM15, ADAM9, ADGRG6, ADISSP, AFF1, AGFG1, AGTPBP1, AHR, AKAP12, AKAP13, AKAP6, AKR1B1, AKR1C2, ALDH1A2, ALPK2,
AMN1, ANXA1, AP2S1, APH1B, APLP1, APLP2, AQP3, ARHGAP12, ARHGAP18, ARID4A, ARID5B, ARL4C, ARMC9, ARMH1, ASCC1, ATAD1, ATP1A4, ATP1B1, ATP2B1, ATP6AP2, ATP6V1A, AUTS2, AZIN1, BABAM2, BBLN,
BBS9, BCAM, BCL2L1, BICDL1, BIRC3, BLVRB, BMAL2, BMERB1, BNIP3L, BSG, C1D, CAB39, CADM1, CADM2, CALR, CALU, CAMK1D, CAP1, CAV1, CAVIN1, CCDC80, CCDC88A, CCNYL1, CD46, CD59,
CD70, CD81, CDA, CDC42SE2, CDH2, CDK6, CEACAM6, CEMIP2, CEP290, CHD4, CHST11, CHST12, CKB, CLIP4, CLTC, CLU, CMTM8, CNKSR3, CNTN1, COL26A1, COL4A6, COL5A2, CORO1C, COX6A1, CPEB4,
CPM, CREB5, CRIM1, CSNK1A1, CTSB, CTSD, CUL4B, CXXC1, CYB5B, CYFIP2, CYP24A1, CYTH1, DAAM1, DAD1, DAPK1, DCBLD2, DENND4A, DHCR7, DHRS2, DKK1, DLGAP4, DNAJC1, DNER, DNM3, DOCK5,
DOK7, DPYSL2, DST, DYNC2H1, EDA, EEA1, EEF2, EGFL7, EGFR, EGLN3, EIF4G1, EIF4G3, EIF5B, EML6, ENAH, ENOX1, ERC2, EVI5, EXOC6B, EYA4, FAHD1, FAM13B, FAM81A, FASN, FAT1,
FBXL20, FER, FERMT2, FGD4, FGD6, FGF13, FGFR1, FKBP14, FLNA, FLRT3, FMNL2, FNDC3B, FOXO1, FRAS1, FRMD5, FTH1, GDA, GDE1, GHDC, GLS2, GNAI1, GNPTAB, GOLGA4, GOLM2, GPAA1,
GPC6, GPRC5A, GRB2, GRN, GSK3B, GSTP1, GTF2IRD1, GULP1, H1-10, H2BC5, HADHA, HDAC9, HEATR5A, HERC4, HIBADH, HIF1A, HIP1, HIVEP3, HKDC1, HLA-E, HM13, HMOX1, HOMER2, HPGD, HSPA4,
HYCC2, IGF1R, IKZF2, IL18, IL6ST, INPP4B, INTS6, IQGAP1, IRF2BP2, ITGA5, ITGAV, ITGB1, ITM2B, ITM2C, ITPR2, ITSN1, IWS1, KDM5A, KDM5B, KIF3C, KIF5C, KLHL24, KLHL29, KMT2C, KMT2E,
KRT18, KRT19, KRT20, KRT8, KTN1, LAMP2, LGR4, LIMA1, LIMCH1, LIPH, LOC112694756, LPCAT3, LRRFIP1, MACROD2, MAGI2, MAGT1, MAML2, MANBA, MAP3K14, MAP3K21, MAPT, MARCHF9, MARCKS, MARK3, MARK4,
MBNL1, MED12L, MEGF8, MEIS2, MFGE8, MGAT5, MICU1, MINDY2, MKLN1, MLEC, MLLT3, MMAB, MYCBP2, MYH9, MYL6, MYO1B, MYO1E, MYO6, MYOF, N4BP1, NBEA, NCEH1, NCOA3, NCOA7, NECTIN3,
NEDD4L, NFAT5, NPTN, NR3C1, NR5A2, NR6A1, NTN4, NTS, NUCB2, NXN, OAZ1, OGDH, OS9, OSMR, P4HB, PABPC1, PALLD, PAPSS2, PARD3, PARD6B, PARP16, PAWR, PBX1, PCBP3, PCDH9,
PCED1B, PCM1, PCYOX1, PDE4B, PDK4, PEG10, PGRMC2, PHF14, PHLDB2, PHTF2, PICALM, PIGM, PKM, PLCD3, PLD3, PLEKHH2, PLOD2, PLPP1, POLR2L, POTEF, PPARG, PPFIBP1, PPL, PPM1E, PPM1H,
PPP2R2A, PPP3CA, PRAG1, PRDX1, PRKAG2, PRKCSH, PRSS23, PSME1, PTBP3, PTEN, PTGR1, PTGS2, PTPN3, PTPRF, PTTG1IP, PUM1, PXDN, RAB11FIP1, RAB29, RAB31, RAB3B, RABEP1, RB1CC1, RBM20, RBMS1,
RBMS2, RDX, RERE, RHOQ, RNF103-CHMP3, RNF13, RNF217, RNF24, ROBO1, ROCK2, RORA, RPL15, RPL18, RPL19, RPL27, RPL28, RPL37, RPL37A, RPL3L, RPLP0, RPLP1, RPLP2, RPS18, RPS19, RPS2,
RPS21, RPS28, RPS3, RPS5, RPS6KC1, RTN3, RTN4, S100A10, S100A6, SAMD4A, SAMD4B, SBF2, SCD, SCGB1D1, SDK1, SEMA3A, SEMA3C, SEMA3E, SEPTIN10, SERPINE1, SERTAD2, SFMBT2, SFTPA2, SGPP1, SHROOM3,
SLC12A6, SLC16A3, SLC19A3, SLC27A2, SLC2A3, SLC35D4, SLC35F3, SLC38A10, SLC38A2, SLMAP, SMAD3, SMARCD3, SMCHD1, SMYD3, SOAT1, SOX6, SPAG9, SPATA17, SPIDR, SPTAN1, SPTBN1, SQSTM1, SREBF1, SRGAP1, SRPK2,
SRRM3, SSR2, STAT3, STK33, STK4, STRBP, SUCO, SYNGR2, SYP, SYT1, SYTL2, TAC4, TAF7, TANC2, TAX1BP1, TCF7L2, TEAD1, TECPR1, TFPI2, TGFB2, TGFBI, TGFBR3, TGM2, TGOLN2, THOC2,
TIMP2, TM7SF2, TMBIM6, TMCC1, TMCO1, TMEM135, TMTC2, TNFSF15, TNFSF9, TOR1AIP2, TPI1, TPST1, TPT1, TRIM66, TRIO, TTL, TXN2, TXNRD1, TYW1B, UACA, UBB, UBE2E2, UBE2H, UBL4A, UBR5,
UGCG, UNC13A, USP25, USP49, USP9X, VCL, VDAC2, VEZT, VMP1, VPS53, VPS8, VTA1, VWA8, WWC1, WWC3, ZFAND3, ZFAND5, ZFP36L1, ZMAT4, ZMYND8, ZNF217, ZNF367, ZNF75A, ZNFX1, ZSWIM6

Down-regulated or lower (500):
ECT2, ZNF609, NR2C2, NSD1, AGAP1, SLC22A3, ARID1B, ENO1, TPM4, PON2, HSP90AB1, UNK, TMPO, ATAD2, TRPC4AP, NCAPD2, IQCB1, WDR20, IKBIP, GMDS, LRP6, ELMO1, INO80, MKI67, ACACA,
MPHOSPH9, CTCF, AKAP10, ZRANB3, PRKDC, GABRB3, LRP10, CEBPZ, GRAMD1A, TCF12, RHPN2, NUP88, PACS1, CUEDC1, GART, SFXN5, WDR33, XPO4, ATAD5, PDE8A, SLC23A1, LRRK1, TANGO6, GALNT15, FBXO17,
PRKCA, CA12, FBXW11, AVEN, LPGAT1, TM4SF1, RNF19A, KNTC1, ATAD2B, EML4, AXL, QRICH1, BTRC, NCOR1, PDIA3, PIR, HSPA9, ARHGAP11B, PTK2, XRCC5, BMPR1B, CD109, POC1B, RSF1, NHSL1,
STIL, IPO7, NPAS2, TLK1, MELK, ABCC1, MCM4, SLC7A5, VCP, SLC3A2, SRSF4, ADGRA3, TTC27, MAP2K4, HJURP, NDUFAF6, RIN2, NSD2, BDP1, TNS3, ABTB3, GOLPH3L, MTUS1, RAPH1, PCDHB16,
TMPRSS4, RBL1, CYRIB, NAP1L1, RPN2, DDX56, PMEPA1, TBC1D8, OPHN1, SH2D4A, NOSTRIN, SENP6, NUP153, DHDDS, DBF4B, TM4SF20, TOP2A, SPPL2A, PPP1R9A, CALD1, MUC5B, MBTD1, ACBD3, LRMDA, KPNB1,
AP2B1, FBXW7, IGSF11, SHANK2, SPG11, EHBP1, GRAMD1B, UBA2, RBFOX3, IARS1, PTPRA, NFATC3, IGF2BP1, SLC35B4, MYO18A, PACSIN2, NUCKS1, RPL32, EIF3A, KANSL1, NUP155, SFSWAP, VPS13B, CCND3, PATJ,
GNAQ, ATP2A2, CEP350, JMJD1C, TUBA1B, MCM8, MRTFA, CPLX2, ASH1L, WWOX, KHDC4, SSH2, CCAR1, UCK2, SCFD1, KMT5B, GPRIN3, YWHAE, ANP32B, MYO10, MON2, CSGALNACT1, FCGBP, RPRD2, PDGFD,
NCOA2, R3HDM1, CDK12, TRPM7, CDR2, RBM6, PDS5A, KDELR1, SIPA1L3, CACNA2D1, PTPN12, PUM2, ABR, NTRK3, MAP3K2, JUP, AKR1C3, MED13, CNTNAP3, TBL1X, PHKB, MISP, HSPD1, BPTF, NEDD4,
ZNF33A, CTBP2, ZBTB38, SH3RF1, BIRC6, ELP4, EIF2AK2, NRP1, RPS11, ASPH, LMNB1, PHACTR4, TALDO1, ICE2, TMOD3, ELF2, CKAP4, ABCC2, CDC27, ZMYM4, ELF3, LGALS12, EPB41L1, SOS1, BRD4,
GCLM, CAMKMT, GEN1, ABCC3, MAP7, CLASP2, AGR2, OLA1, SRC, NFIA, SUCLG2, ENOSF1, SLC12A2, MCU, CSE1L, MEGF9, EGLN1, PA2G4, CSDE1, WAPL, PDE7B, FOSL1, STX8, PLEKHA6, ALDH3B1,
GCLC, EXOC6, ZNF346, PDE7A, METTL16, PER2, HSP90AA1, FHIT, RAP1B, ALDH3A1, MYO5C, FDPS, ZNF638, TRAPPC12, FBXL17, KANK1, DIAPH2, ACBD6, TRIM33, MUC5AC, PCCA, SNRNP70, RBFOX2, PFN1, LPAR1,
ATE1, NR4A2, DIAPH3, ANXA2, TNPO3, PPP2R5C, THRB, PRR12, PRC1, KIF21A, MGST1, BAZ1B, CENPF, SMIM44, PCSK6, WWTR1, NCAPG2, SMC4, IPO9, RFWD3, DNM1, NPM1, TAF1, CPT1A, ARID4B,
SUMF1, FAM107B, ASAP1, GPR135, TMEM117, CD44, VKORC1L1, NF1, HGSNAT, TAF3, CMSS1, MIS18BP1, SLC7A11, STK24, KIF23, NFX1, CNTNAP3B, NEB, PHGDH, UBR3, RUFY2, FAF1, CEP112, PDIA6, SAE1,
CP, NFATC2IP, IGFBP4, HMGCS1, GPCPD1, CENPP, GPR39, ERMP1, KIF14, CKAP5, FILIP1, BAIAP2L1, ARFGEF2, URI1, EVA1C, KIF13A, MLXIP, FCHSD2, SCMH1, SCAF11, SETBP1, PSEN1, CUL3, FTL, HNRNPF,
ARHGAP26, PRRC2B, FN1, HIPK2, WDR62, MAP4K4, CFH, TRAPPC9, TUBB, MSI2, REEP3, SON, KRT81, LMNA, DTL, SLC25A2, ANLN, MLPH, NUP62, PIGL, ERC1, HNF1A, CMTM4, LRP8, BAZ2B,
DENND5B, PDE10A, CSTPP1, GOSR1, HNRNPU, ANXA4, GNB1, CLDN2, RNASE12, U2SURP, ALDH1A1, DYNC1LI1, SYNE2, RAB10, RPS6KA3, BMPR1A, MTCL2, ASPM, NUMA1, RBM3, PPP6R2, HDGFL3, TMEM87A, ITGB5, FANCI,
TACC2, CCDC138, SMARCC1, GPATCH8, SMC3, COP1, DSTN, TPX2, EFNA5, TPM1, CCT4, DOCK1, LDLR, SLA2, PRPF3, TP53, BRCA1, COMMD1, XPO1, TKT, TMEM51, POLK, HEATR1, SMOC1, HNRNPUL1,
DHRS3, PTPRM, EPS8, EXOC4, BCAS3, PPP4R3A, ZBTB20, SH3D19, TCERG1, GPX2, SKIL, LITAF, FANCA, LRP5, PAFAH1B1, CTDSPL2, TP63, RBBP8, MAP3K20, AKR1B10, FAM222B, LARGE1, LRRFIP2, UNC13B, USP3,
RHOT1, KRT7, RBM39, MTHFD1L, ST6GAL2, GAPDH, SPECC1, TMSB10, TRIP12, KIF4A, ITFG1, RPTOR, YWHAQ, SHLD2, TPCN1, CACNA1D, CDC123, FOXK1, TFPI, RC3H2, MYO19, NOP58, EPC2, GNAS, PLCH1,
PUM3, THSD7A, LIN52, SH3PXD2A, HDLBP, FADS2, GNE, E2F3, DHX9, LLGL2, PAPPA, THSD4, SERPINA2, RICTOR, KIF18B, SLC39A11, HECW1, NINL, BRIP1, HELLS, KPNA4, PLCB4, NUFIP2, HGD, PRR11
